Butacaine
Homo sapiens, Enrichr library LINCS L1000 Chem Pert Consensus Sigs

Set type: genes differentially expressed after treatment with a drug or compound
Resource: https://maayanlab.cloud/sigcom-lincs/#/Download

Up-regulated or higher (242):
PDGFRA TSPAN7 ITGA4 GPM6A CEACAM5 SPATS2L HSPB8 CPA3 CD3D COL3A1 CD8A SCGB2A2 DIPK1A KRT16 TFPI FCGR2A SOWAHC GNAS RTN1 CELSR1 RALGAPA1 CLEC3B AP2A2 PDZK1IP1 MAGEB2
FOLR1 JAG1 IFITM1 TMEM255A LAMC3 HMGN3 HLA-DQB2 NXT2 KMO TPSB2 EBNA1BP2 IFI16 CDC16 DCLK1 CXCL10 ACLY FABP7 HPGD TGFA CKB CSTA STUB1 EIF5 ARHGEF3 IRF7
SCGB1D2 SNAI2 DENND5A NFATC3 SOX11 FBLN5 TM4SF1 MAGEA3 HLA-DQA1 FXYD2 LGR4 MYBL1 KLK11 FABP5 ANXA6 AREG EGLN3 TBC1D31 BTBD3 PLAGL1 CXCL13 C1QB CSK LGALS2 RTP4
ABCC4 KRT14 GNG11 OLFML2A NDNF ABCG2 CX3CL1 IFI35 SLC16A4 KRT10 IFIT1 AQP3 RAB32 CDKN2C TSPAN12 SPOCK2 CSNK1G3 CXCL11 COG7 ITM2A HLA-DOB RASA1 IL2RB DEGS1 ITM2C
HMG20B DLK1 CD200 COL6A3 TNFSF10 TNFRSF17 LY6E FRZB NUPR1 HOXB2 TBXA2R DEFB1 SCN3A SKP1 SERPINE2 TLK2 ITPRID2 AQP1 IFI27 APOBEC3G IFI44L ATF4 CRYAB CASP10 SFN
NR3C1 JCHAIN SLC16A6 ADARB1 SUB1 POLG2 GSE1 A2M F2R P3H2 APOD ANK2 RUNX3 AOC1 MUC16 FHOD1 ORAI3 WT1 RGS10 HOPX ACP5 DAPK1 TMSB15A GABRP TFPI2
ENPEP MSLN DOK5 FCGBP TNS2 ST8SIA1 KLK10 NEFH SALL1 CCL5 BAD CCNB1 CPS1 STXBP1 PMP22 LRIF1 BPGM LGALS1 KCTD9 IFI44 BBOX1 SIRT3 LAMA2 SLAMF7 CASK
NUP85 NPY1R SNX10 SPRED2 IGFBP4 CLEC2B SPINK4 HOXC6 SLC3A1 SLPI HSPA2 MUC5B HSD11B2 NPTX2 EMP3 AMZ2 LAMP3 TOM1L1 CDC25B NPR3 CLIC5 ABCA5 STC2 COXFA4L2 FGFR2
PRSS12 TMEM131 CXCL14 DDX3X MAGEA6 MAPKAPK2 ALDH1A2 FCGR2B KAT2B PBLD HEY1 GSPT1 MSN S100A10 POSTN MAF PRAME C1QA TNFAIP8 PCOLCE2 TNIP1 SSX1 PLCB1 YES1 IL27RA
GOLGA8H TSPAN4 CCL13 VPS28 GZMA STK17A KPNA2 PTP4A3 NETO2 CANT1 GTF3A PEG10 TOMM34 PUF60 ANPEP KRT1 HOXB7

Down-regulated or lower (247):
RPS4Y1, COQ8A, ALDH1A3, PSCA, SCG5, NDUFAF3, ID3, LYZ, PCSK1N, AKR1C3, G0S2, RIN2, INSR, RXRA, PDGFRL, E2F2, DLST, PDP1, CRYBG1, CES1, HELLS, LTF, ENAH, LRRC15, TLE2,
ICA1, STT3A, MT1H, ENPP1, CAMP, MID1IP1, RPA1, KANK1, APOC3, DHCR7, ZNF586, TPST2, EPHB2, AKR1C2, CTSG, TKT, HLA-B, UBQLN2, CIAPIN1, HIRA, TBX3, SSBP2, MT1E, PXDN, SPINK1,
MTCL1, TMEM123, DFFA, DHRS3, KIF1B, LCN2, ALPK3, CDC42, BPI, ZNF91, PRG2, KIF5C, AHSG, PDE8B, HOXA10, S100A11, SOD2, DEFA4, TF, MMP9, EPHA4, LMO3, RHOBTB3, GPX2, FBXO2,
CXADR, DNTT, ZNF93, FADS3, SYNJ2, TMBIM1, RBP1, SORBS2, INSIG1, CAST, HSD17B2, FUCA1, BACE2, HEBP2, BID, SLC16A2, YME1L1, PHLPP1, CEP57, SPTSSA, TPD52L1, SERPINA3, APBB2, SRM, PGD,
NINJ1, RGS12, FPGS, NEBL, NPY, AZU1, CADM1, BTG2, SH3TC1, ABLIM1, MT1M, MPZL2, CD9, SORBS1, PURA, CRISP3, FHL1, F3, CSF3R, UCHL1, PAX5, DSE, MXRA5, COMP, RAD23B,
DACT1, CAPZB, SLBP, WASHC5, RHOB, VPREB3, SPOCK1, CHGA, ERP29, RAB25, KIAA0930, TOB1, MDK, LYPLA2, MGP, SERINC5, SPRR3, LEPR, FAM169A, ETS2, SULF1, PAX6, NR1D2, PRDX2, REG3A,
ERP44, ARHGAP32, S100A8, CLC, CTTN, EFEMP1, TMEM47, LAPTM4A, FLNA, PRKAR2B, MT1X, MPO, ACKR3, BSPRY, SRPX2, HYOU1, LTB, TPM4, GOLGA7, ALDH1A1, EPHX1, LRP4, TRIM22, CASP2, VTN,
KDM5D, RND3, REEP5, S100A9, GFPT2, GPR161, ZCCHC14, SERP1, TCL1A, RPS26, S100P, NRCAM, CBX6, SLC25A37, EIF1AY, TTR, ZFP36L2, ALDH4A1, MAP7, DIXDC1, AUTS2, GCH1, MCTP1, AHDC1, PCP4,
AKR7A3, COMT, GCNT1, QDPR, GATA3, LXN, SRPRB, SH3YL1, PLPBP, OAT, ME3, MME, SLC1A4, G3BP1, RNASE3, BMP2, TP53I3, EPHA1, SHB, ELANE, RBKS, PIK3R1, TIMP2, CASP4, MGST3,
GNA11, AKR1C1, FOSL2, ACTN1, MANSC1, AAMDC, LTBP1, RNASE2, MYOC, MYBL2, AURKB, CLU, SRSF10, EIF4G1, APOA2, RARRES2, LAPTM5, S100A12, ATP1A2, CHEK1, SOBP, IFRD2
